Organism: Homo sapiens
Source: Enrichr library LINCS L1000 Chem Pert
Set type: genes differentially expressed after treatment with a drug or compound
Resource: https://clue.io/

Up-regulated or higher (30):
NRG1, BLTP1, DNASE1L1, AASS, TG, DPF2, ZNF451, ASXL2, DCAF11, CAPZA2, ADAM28, APOA1, ATP6V1E1, DNAI2, CDC40, ATXN10, AAGAB, SHC1, SNRPD3, EIF1AX, ASB4, CCL17, CORO1A, DYNC1LI2, DIPK2B,
AP1M2, ABHD2, HNRNPH2, HEBP1, SNHG20

Down-regulated or lower (13):
- BCR (BCR activator of RhoGEF and GTPase)
- PPIA (peptidylprolyl isomerase A)
- PPFIBP2 (PPFIB scaffold protein 2)
- MTCL1 (microtubule crosslinking factor 1)
- DNAJC4 (DnaJ heat shock protein family (Hsp40) member C4)
- ATG3 (autophagy related 3)
- CD33 (CD33 molecule)
- ARHGAP25 (Rho GTPase activating protein 25)
- ALPG (alkaline phosphatase, germ cell)
- ITIH4 (inter-alpha-trypsin inhibitor heavy chain 4)
- HFE (homeostatic iron regulator)
- CLTB (clathrin light chain B)
- ASMT (acetylserotonin O-methyltransferase)

Gene list: CPC002 PC3 24H-gp 2a-10.0
